# DCLK2

Organism: Homo sapiens
Source: Harmonizome dataset LINCS L1000 CMAP CRISPR Knockout Consensus Signatures
Set type: gene perturbation
Association: gene-gene associations by differential expression of gene A following perturbation of gene B
Measurement: gene expression by L1000 assay

doublecortin-like kinase 2. This gene encodes a member of the protein kinase superfamily and the doublecortin family. The protein encoded by this gene contains two N-terminal doublecortin domains, which bind microtubules and regulate microtubule polymerization, a C-terminal serine/threonine protein kinase domain, which shows substantial homology to Ca2+/calmodulin-dependent protein kinase, and a serine/proline-rich domain in between the doublecortin and the protein kinase domains, which mediates multiple protein-protein interactions. The microtubule-polymerizing activity of the encoded protein is independent of its protein kinase activity. Mouse studies show that the DCX gene, another family member, and this gene share function in the establishment of hippocampal organization and that their absence results in a severe epileptic phenotype and lethality, as described in human patients with lissencephaly. Multiple alternatively spliced transcript variants have been identified. [provided by RefSeq, Sep 2010] (NCBI Entrez Gene Database, 166614)

Increased expression (249):
SFRP1, CDC20, HSPB1, RRAGA, LEF1, SERPINE2, BIRC3, CXCL12, GATM, NUDT9, KANK1, H1-0, PLIN2, REG1A, DNAJA3, MAGEA3, SRPX, REXO2, SSBP2, UGT2B28, FGF13, TSPYL5, HMGCS1, HOXC6, HMOX1,
CLGN, CD36, NPY1R, HSPA1A, CSGALNACT1, DEPTOR, TBC1D4, CHPT1, MDK, PDK4, ELOVL1, BMP4, HSPA2, AKAP12, ARHGAP6, SNCA, PLOD2, ALDH1A1, TIMM22, BLVRB, AZGP1, CYP1B1, ERAP2, SMTN, IL6ST,
CCNG2, KYNU, CCND3, AFF1, IGFBP2, FHIT, QPCT, PCDH9, NPY, ELK3, LAMB1, EIF5, GPX3, CRISP3, PRKAR2B, HERC5, GDF15, NEAT1, ANPEP, SLC35A2, NIBAN1, RRAGD, MVP, PDZK1IP1, HBD,
ZNF91, FADS3, EREG, H1-10, ALDOB, HTATIP2, CDKN1C, VEGFC, CR2, IGLL1, CXCL3, MLXIP, ELF1, RCAN1, TGFBI, UTP3, ATG101, CSK, CA2, PITX3, CRYAB, LXN, MSL1, REG3A, AREG,
FAM171A1, ZBTB16, IRF1, MGLL, C1orf115, NTS, SMURF2, GPD1L, ROBO1, HHEX, TFF1, ADD3, JMJD6, SELL, CEMIP2, TBC1D16, KAT2B, PSAP, PLAAT3, VGLL4, TLK2, AHSP, LTBP2, EFNB2, MME,
NT5E, GNG11, TNFAIP8, IL7R, RFX5, NUPR1, ZNHIT6, LGALS4, SMAD3, TSPYL1, MIA, WDR45, DNAJC1, MT1G, SLC4A4, ZFP36L1, RTCA, TPBG, PPP3CA, GPRC5B, HCRT, NFKB1, PDLIM4, OAT, ATP6V0B,
WTAP, PRSS3, VCL, CITED2, DUSP4, MAGEA12, NOTCH2, MX1, GALNT7, WT1, CPVL, PLXNB2, TSC22D2, ACADVL, SLC12A2, ITK, CCNO, PSCA, TNFAIP3, TAC1, EIF5A, INPP4B, HSPH1, STK32B, P4HA2,
ALDH7A1, PSMB9, RABEP2, RNF144A, G0S2, TBC1D9, SF3A1, TIMM17B, TCL1A, KLHL21, RIPK2, WDR13, PROM1, NR2F2, MMD, BTG1, RNF6, GCH1, C2CD2, CST3, TFF2, LRP4, DGKZ, NME4, ARID4B,
RASGRP2, UBA7, RGS2, KRT81, LRPAP1, PLBD1, PIEZO1, SIDT2, ZMPSTE24, TLE4, SLC7A8, STX4, NFYC, HMGA1, TBC1D5, VILL, MAN1C1, BAZ1A, ZBTB38, ETS2, PHLDA2, UPF3B, SIAH2, ICAM2, GSTT2,
CDKN1A, STUB1, GOLGA4, FOXD1, IGFBP5, PIR, PFKFB3, GALC, NUMA1, DPEP1, TSPYL2, TMEM131L, DUSP5, BIK, DEFA5, LMO2, MAP1LC3B, HBZ, LY75, TRIP6, NME3, GAS7, MZT2A, IL15

Decreased expression (249):
S100A2, KRT17, ANOS1, ADO, WDR7, HOPX, EGR2, NFATC3, KRT5, LPCAT1, RGCC, CXADR, BGN, SLPI, AKR1C2, SERPINA1, LIMCH1, ASPN, MBOAT7, TIMP3, KRT19, METRN, TMSB15A, CADM1, LUM,
COL3A1, TACSTD2, CES1, BPIFA1, TXN, CHI3L1, THBS2, SFTPB, SCGB1A1, KRT14, IFITM1, SFTPA2, MPZL2, CYP4B1, KRT13, DDAH1, C4BPA, ELN, SRGN, MMP12, CPA3, HLA-DQA1, MUC5B, TPSAB1, PDLIM3,
ACTA2, GNLY, FRZB, FBP1, SLC34A2, GGCT, DOCK4, MMP10, RARRES2, GSTT1, ZNF423, AKAP8, SNX7, INHBA, SFTPD, MXRA5, MAP2K6, ADK, SCGB2A1, SOSTDC1, TP63, A2M, CACNA2D2, DSP, LMAN1,
MTARC1, HMGB3, SCD, GLO1, CYP2B6, SPON1, TUSC3, WFDC2, H2AZ2, SFN, SPOCK2, PON3, KRT6A, SPRR1B, CPE, PTN, ID4, FST, AKR1C1, AQP3, HERPUD1, SCNN1A, PODXL, HAL, S100A7,
FEZ1, EVI5, CYP2A6, ALDH5A1, TAGLN, BHLHE41, ALDH3A2, DPYSL3, CCL4, RCBTB2, OLFM1, PI3, VTCN1, EZR, MYO1B, SHTN1, HSPA13, NELL2, CA4, SDHAF3, KLHL23, ADGRF5, PGK1, CASP2, SPTSSA,
ALOX5AP, MTRR, DMTF1, NDP, SOWAHC, ST3GAL5, SDC1, ARHGDIB, RAB25, ESR1, DKFZP586I1420, FUT1, RADX, POSTN, IL1RN, GOT2, EGFL6, HPGD, ATXN1, GNG10, NKX2-1, PSMD10, DMD, MAP7, ITGBL1,
SULF1, AKTIP, SEL1L3, SLC47A1, PGAM1, BMP5, PRPF4, EXPH5, PRDX2, ORM1, GALNT6, FSTL1, TADA2A, TPI1, COL1A2, TAF9B, CDO1, MMP13, ACKR3, AQP9, SMU1, CPB2, DSTN, CCR1, NVL,
SIRT3, MFAP2, HK2, SFTPC, FASN, AMIGO2, STXBP2, CD14, TM6SF1, DACH1, PPP1CB, NEDD4L, HOXD1, EPB41L4B, TRAPPC13, PLPPR1, DHRS2, VPS72, NCF2, FKBP11, ZNF331, EMP1, XIC, IFITM3, PNMA2,
ZIC1, BRCA1, NAE1, EFR3A, ENO1, AURKB, FBXO11, IL1RAP, ZFYVE16, LRRC32, NLRP2, CST6, MUC16, NARS2, SHB, NQO2, CDCA4, ATP8B1, MMP2, MED14, IL17RB, GFAP, COMP, COL4A5, CRLF1,
CNTNAP2, NUDT21, RPRD1A, ENTPD1, LEPROTL1, NR2F1, FABP7, ADORA2B, DHFR, ACD, SPRR3, YWHAE, HSD17B6, TGFB3, TMEM45A, PDE4DIP, RFTN1, STEAP3, SLC22A1, TTR, NUTF2, COL5A2, PCSK1, FN1

Link: https://ncbi.nlm.nih.gov/gene/166614
